Organism: Homo sapiens
Source: Enrichr library RNAseq Automatic GEO Signatures Human
Set type: genes differentially expressed between conditions of a GEO RNA-seq study

Up-regulated or higher (250):
ABCA1 ABHD16A AC011380.8 AC114812.9 ACAA1 ACOT11 ACVRL1 ADAM9 ADCY4 AGPAT2 AGTRAP AIM2 ALDH3B1 ANKRD33B ANXA4 AP5B1 APOBEC3A APOBR ARID5A ARL8A ASGR2 ATG7 B4GALT2 BAK1 BBC3
BLTP3B BRI3 BST1 BTN2A3P C19orf38 C1orf122 C9orf72 CAPG CARD6 CCDC71L CD163 CD38 CDKN2A CDKN2B CEBPA CINP CLEC4D CNIH4 CPEB3 CRADD CRYBG2 CRYZ CSGALNACT2 CTC-435M10.3 CTD-3214H19.16
CTSD CTXN2 CYBB CYREN DDAH2 DIAPH2 DLC1 DLGAP1 DNAJC13 DNASE1L1 DNASE2 DOCK6 EAF2 EHD4 ELMO2 ELOVL3 EMC6 EMILIN2 EXT1 F5 FABP5 FBXL13 FCGR2B FCN1 FERMT3
FES FGD4 FLVCR2 FNDC3B FOLR3 FOXC1 FRAT2 FSTL3 FUT4 FUT7 GALK1 GBA1 GBP3 GNA15 GPR27 GPRIN1 GRHPR GRN GSR H1-0 H1-12P H2BC4 HAUS4 HCG27 HIRA
HK3 HLA-B HMGB2 HNRNPLL IDH1 IDH2 IFI30 IFITM1 IFRD1 IGFBP2 IKBKGP1 IL15RA IL18 ITGAM ITPRIPL2 JAK2 KBTBD11 KDM1B KIAA0319 KIAA0930 KIF13A KIF7 KRT8P26 LILRA2 LILRA5
LILRP1 LIN7A LMNB1 LOXL3 LTB4R MACROH2A1 MAP2K6 MAP3K8 MARCKS MCOLN2 MCTP1 MCTP2 MGST1 MIIP MILR1 MRPL28 MT1E MTF1 MUC5B MYD88 NAIP NBEAL2 NBPF14 NCF1B NDC80
NDST1 NLRC4 NLRP2 NPEPL1 NPL NTNG2 OSBPL9 OSCAR PATL2 PGD PGM5 PHLDA3 PIK3AP1 PIM3 PLD1 PLIN3 PLPP3 PLSCR1 PPP1R12B PPP1R3D PRAM1 PRDM5 PRKCD QPCT QSOX1
RAB1A RAB24 RAB32 RAB8B RAP2C RASGEF1A RBBP8 RBP7 RENBP RGPD1 RGS18 RGS3 RHBDF2 RIPK3 RMI2 RNASE1 RNF135 RP11-114M5.1 RP11-497H16.7 RP11-8H2.1 RP5-1063M23.3 RPH3A RPL23AP45 RPL9 RRAGD
RRM2 RUMY2 S100A11 S100A6 S100A9 SAP30 SAPCD2 SASH3 SBF2 SFT2D1 SH3BP2 SH3GL1 SIGLEC9 SLC12A1 SLC16A3 SLC16A6 SLC22A1 SLC22A4 SLC26A8 SLC43A3 SLITRK4 SMARCD3 SNX18 SORT1 SPHK1
ST20-MTHFS STARD8 STX10 TBC1D2 TBC1D8 TBKBP1 TENT5A TLR2 TMEM60 TNFAIP6 TOM1 TOMM40L TP53I3 TPCN2 TPST2 TRPM2 TXN UBASH3B UPB1 USP3 VAV3 VPS9D1 WSB1 ZNF319 ZNF438

Down-regulated or lower (250):
ABCB1, ABLIM1, ACSL6, ADAMTS1, ADAMTS10, ADAMTS17, ADD2, ADGRA3, AGAP4, AK5, AKT3, ALOX12B, ALS2CL, AMIGO1, ANGPT1, ANKS6, ANTXRLP1, APBA2, APBB1, AQP3, ARHGAP32, ARHGEF4, ASIC1, ATG9B, ATM,
AXIN2, BACH2, BAG3, BCL9, BRICD5, C1QL3, CACHD1, CAMK4, CAPN5, CCN2, CCR12P, CCR4, CCR7, CD1E, CD27, CD28, CDHR1, CDHR3, CDKN2AIP, CDR2, CH17-5A7.1, CHMP7, CHRM3, CLUHP3, CNN3,
COLGALT2, CXCR6, CYP2D6, CYTH3, DBH, DBNDD1, DCHS1, DDR1, DGKA, DNAH6, DNASE1L3, DSC1, DYRK2, EBF4, EDAR, EEIG1, EML5, ENPP3, EPHA4, EPHX2, ETS1, FAM153B, FAM169A, FAM184A, FBXO32,
FCER1A, FHIT, FLT4, FLYWCH1, GATA2, GCNT4, GCSAM, GGT7, GIMAP6, GIPC3, GKAP1, GLS2, GOLGA2P10, GOLGA2P7, GOLGA6L9, GPA33, GPR183, GPRASP1, HOOK1, IL6ST, IL7R, IMPDH2, INPP4B, ITGA6, KDSR,
KLHL3, KLHL34, KLRB1, KRT18, LBH, LDLRAP1, LEF1, LMO7, LRRN3, LTBP3, MAGEE1, MAN1C1, MAP3K4, MAP7, MARCHF9, MCF2L, MDS2, MFGE8, MGAT4A, MID2, MMP28, MRTFB, MS4A2, MTA3, MTERF4,
MUC20P1, NAA16, NBPF11, NBPF3, NDRG2, NELL2, NINL, NKRF, NLGN2, NOG, NPAS2, NPAT, NPR2, NR3C2, NRCAM, NT5E, OBSCN, OBSCN-AS1, OCM, OXNAD1, PAQR8, PASK, PBXIP1, PIK3IP1, PLEKHB1,
PLEKHG4, PLXDC1, POLR1E, POU6F1, PPAN-P2RY11, PPP1R13B, PRAG1, PRKCA, PTPDC1, RAB9B, RASA4, RASGRF2, RCAN3, RECK, RETREG1, RIOX2, RNF157, RP5-1187M17.10, RPS27A, RWDD2A, S1PR1, SALL2, SARDH, SATB1, SCML1,
SDC2, SDK2, SEC14L2, SEMA4C, SEMA4F, SERPINH1, SESN1, SIGLEC17P, SLC16A10, SLC22A23, SLC35D1, SLC4A10, SLC7A6, SLC7A8, SMIM10L2A, SORBS3, SPEG, SPOCK2, SRSF8, SYNGAP1, TARS3, TBC1D4, TCEA3, TCF7, TCTN1,
TECR, THEM4, THNSL1, TLE2, TMEM220, TMEM243, TMEM245, TMEM25, TMEM263, TMIE, TMIGD2, TNK1, TNRC6C, TPM2, TRABD2A, TRBV21-1, TRBV7-3, TRBV9, TRDC, TRMT13, TRO, TRPC1, TSHZ2, TTC9, TWNK,
TXK, UNC119B, USP53, VSIG1, WNT7A, ZBTB25, ZBTB46, ZBTB9, ZCCHC14, ZFYVE9, ZMYM3, ZNF132, ZNF204P, ZNF248, ZNF391, ZNF540, ZNF551, ZNF566, ZNF577, ZNF594, ZNF662, ZNF772, ZNF780B, ZNF83, ZNF862

Gene list: Unique Lupus Erythematosus Autoantibody GSE80183 3
Study: GSE80183
